Gene list: Environment Distinguish Lncrnas Nucfrac GSE80043 1
Species: Homo sapiens
Database: Enrichr library RNAseq Automatic GEO Signatures Human
Study: GSE80043
Set type: genes differentially expressed between conditions of a GEO RNA-seq study

Up-regulated or higher (250):
NOP56, RSRP1, OGT, PLEC, ZWILCH, KIF5A, SLC25A28, GGCX, SZT2, CDC42BPG, MAPK8IP3, TAFAZZIN, GRINA, HNRNPH1, VARS2, RGL2, HEATR5A, MACF1, CLCN6, THOC1, NKTR, KMT2B, ZBED6, U2AF1, IRAK1BP1,
MGA, FUS, TBCE, UBP1, PCF11, PABPN1, LENG8, MAU2, CHKB-CPT1B, RIF1, NR1H2, SLC20A1, FLNB, ATP6V0B, AKAP8L, STK38, TIA1, TRMT13, SLC9A8, KLHL7, MDM4, PTBP2, ADPGK, CCNL2, ANLN,
STYX, FBXL2, MAT2A, ZNF692, NUPR1, MIF4GD, FBXL6, CCNT2, RANBP6, FN1, MED12, EDC4, TFRC, RICTOR, KHDC4, CHD6, LDB1, WSB1, SNRPA1, SRCIN1, POLG, AGRN, THOC2, MMUT, CTSA,
AKAP8, SRRM2, IP6K2, PRPF39, SREK1, MLLT6, LUC7L, VPS16, RABGGTB, SNRNP48, GUF1, CAPRIN2, TAF1D, GDI1, ATP11B, CPEB1, TIAL1, CLASRP, FHOD1, ARAF, GANAB, CLK2, GLDC, CRTC2, STK16,
TARDBP, CAMKK2, CLPB, PNISR, RP1-101G11.2, LUC7L3, TTC19, DDX5, GLDCP1, DGCR8, SRSF5, PNPT1P1, EXD2, ACO2, HNRNPH1P3, FAM13B, RP11-524L6.2, LIMA1, UBE2B, SACS, EIF4A2, IVNS1ABP, FRYL, RANBP2, ZFC3H1,
FAM193B, SBF1, ARHGEF25, RIMKLB, ARGLU1, BRD8, RGPD1, SLC25A36, AC019109.1, HLA-V, FZD4, ATRX, FCHO2, CREBZF, SPEN, ATR, TMEM208, DDX17, INTS6L, GTF3C2, MEGF8, RP11-603K19.1, TRIM3, CYB5R1, PRPF40B,
PRP4K, LTBP4, PPP1R9A, MARF1, MID1, HNRNPA2B1, MAP3K12, HNRNPA1, MYBL1, GRIK5, GIGYF1, DVL1, ANKZF1, EWSR1, GABBR1, SRSF2, CDC7, HNRNPDL, LAMA5, ATP13A1, SFPQ, TTC14, ZC3H11A, VAMP2, NXF1,
SPTAN1, CIT, PPOX, TTLL4, ZNF157, ITPR1, PPFIA4, IP6K1, EML5, PHKA2, ANKRD52, ING4, DTX3, CLK4, AHNAK, IQGAP3, DENND6B, HLA-B, AP000769.1, TNRC6A, ENO2, SCAF4, HSD17B8, PHF20L1, SRSF7,
VEGFA, CERS2, SMG1, PCYT2, PNPT1, PHKG2, SRSF1, RP4-635E18.9, PICK1, ARFIP2, YBX2, SRSF11, NFAT5, TRA2A, BORCS8, TMEM259, SLC12A4, KMT2A, GLS, PHF3, GRAMD1A, HSPG2, SUGP2, ZC3H7A, SLC6A7,
RBM5, SPTBN1, CLCN2, PAXBP1, RPL3, FLNA, LUC7L2, MSANTD2, ACIN1, FAM120C, STAG3, AUP1, RBM39, DDHD2, DST, RBM25, CLK1, RBM26, FNBP4, SALL1, CCNL1, SRSF6, ARHGAP21, MMS19, REV1

Down-regulated or lower (250):
EIF2S1, LDHAP7, CNBP, MRFAP1, MORF4L1, RPS27A, RPL4P4, NPM1P49, TUBB, HSP90AB3P, NACA, PPP1CB, CSDE1, EIF5B, ANP32E, EIF2S3, CCT6A, CTNNB1, EEF2, LIN28A, YWHAE, NPM1P37, KPNB1, STRAP, CTNNA1,
SRSF9, POU5F1, ACLY, CUL3, FKBP4, ANP32B, EIF5A, RP11-759L5.2, PGK1, RP11-214N15.5, POTEJ, PGAM1, ST13, ANP32AP1, GLRX3, EEF1A1P15, CALM2, YWHAH, ACTB, EEF1A1P27, HSP90AB1, GTPBP4, PARP1P1, BZW1, RPSAP28,
GAPDHP65, PKM, CDC42, ASNS, KPNA3, GAPDH, HSP90AB6P, SNRPD3, YWHAQ, EIF3A, AF131215.1, EIF3C, RPL11, TUBA1B, EIF4A1P10, RPL15, LA16C-3G11.7, CCT7, RBBP7, TUBA1C, HSP90AA6P, VCP, HSPA4, UBA1, RPL5,
RPSAP11, ACTR3, TMSB10, RPL8, CFDP1, PSMB7, POU5F1P5, PSMD2, HNRNPAB, ILRUN, RAB18, RPS23P8, ETF1, ESRRB, EIF4G2, EIF2S2P4, RPL4P3, GAPDHP44, RP11-347C18.1, WAPL, PSMD14, AC006445.6, NPM1, CDC5L, SARNP,
YWHAZ, CLTA, GAPDHP51, HMGB1, RBBP4, HSP90AA1, GNAI3, LAP3, MARCKSL1, CLTC, IPO5, SMARCC1, SKP1, DSTN, EEF1A1P17, GARS1, EIF4B, RPL32, CCT4, EEF1A1P7, PTGES3P1, PTMA, RP3-406A7.1, GAPDHP63, EIF2S2P3,
RPS4X, ACTG1, AC090804.1, TUBB3, NUCLEOLIN, EEF1A1P5, HNRNPF, VAPA, SRP54, EEF1G, HNRNPA1L3, TUBA4A, CCT8, TNPO1, GDI2, HNRNPA3, PPP2CA, YWHAG, NPM1P43, PPP2R1A, CACYBP, NACA4P, RPL35P5, SMARCA5, PCBP1,
LDHA, MDH1, RPSAP25, VDAC3, HAT1, SUMO2, HMGN1, RP11-109P14.8, BTF3, MYH9, KHDRBS1, EEF1A1P12, TOP1, CCT6A2P, NACA3P, SYNCRIP, AP3B1, MAPK1, RAB1A, GMPS, RPS3A, EEF1A1, FTL, STRBP, NEDD4,
H3-3B, HSPA1L, HSPA8, DDX3X, RPSAP31, STIP1, RPS23P7, CALM3, HSP90AA5P, PICALM, RHOA, HMGA1, H3-3A, PGAM1P2, CCNI, RPL5P29, SNRPD1, NUCLEOLINP2, PTMAP2, PSMD1, SET, EEF1A1P10, EIF3M, TOMM70, NAA50,
HDGF, PCBP2, TPT1, FSCN1, LRRC59, YBX1, RAD23B, PFN1, ACTR2, CFL1, SMC3, EPRS1, RPS4XP6, HMGB2, EIF3H, EIF3B, EIF3E, ARCN1, UBE2Z, PTGES3, EEF1A1P38, EEF1A1P24, PDAP1, EIF4A1, EIF2S2,
UBE2K, HNRNPUL2, SINHCAF, MCM6, ATP5F1A, ARF1, HNRNPA0, KPNA4, ENO1, GNAS, NPM1P8, TUBA1A, PRDX1, PAICS, SMC1A, OLA1, ALDOA, SH3D19, COPB2, CCT5, FBL, EIF3EP1, SUPT16H, SERBP1, CCT2
